Gene list: BRD-K89536088
Species: Homo sapiens
Database: Harmonizome dataset LINCS L1000 CMAP Chemical Perturbation Consensus Signatures
Set type: small molecule perturbation
Association: gene-small molecule associations by differential expression of gene following small molecule perturbation
Measurement: gene expression by L1000 assay

Increased expression (8):
UBR5, HEBP2, TGFBR2, AKR1C2, LEP, SS18, AKR1C1, SFPQ

Decreased expression (13):
RNF167, DNAJA3, IKBKG, ZNF263, SLC25A11, TELO2, AAMP, MFSD12, ALDH6A1, SUV39H1, MTERF4, KCTD13, PKMYT1
